# CPC006 H1299 6H-BRD-K05649647-20.0

Organism: Homo sapiens
Source: Enrichr library LINCS L1000 Chem Pert
Set type: genes differentially expressed after treatment with a drug or compound
Resource: https://clue.io/

Up-regulated or higher (116):
- AAK1 (AP2 associated kinase 1)
- ABHD6 (abhydrolase domain containing 6, acylglycerol lipase)
- ACAA2 (acetyl-CoA acyltransferase 2)
- ADAM17 (ADAM metallopeptidase domain 17)
- ADCY2 (adenylate cyclase 2)
- ADH5 (alcohol dehydrogenase 5 (class III), chi polypeptide)
- ALDH7A1 (aldehyde dehydrogenase 7 family member A1)
- ALG8 (ALG8 alpha-1,3-glucosyltransferase)
- BAG3 (BAG cochaperone 3)
- BICD1 (BICD cargo adaptor 1)
- BIN1 (bridging integrator 1)
- BNC2 (basonuclin zinc finger protein 2)
- BTF3P11 (basic transcription factor 3 pseudogene 11)
- C2CD5 (C2 calcium dependent domain containing 5)
- C5 (complement C5)
- CAPG (capping actin protein, gelsolin like)
- CCL25 (C-C motif chemokine ligand 25)
- CD7 (CD7 molecule)
- CDC14B (cell division cycle 14B)
- CDH3 (cadherin 3)
- CEP76 (centrosomal protein 76)
- CLTB (clathrin light chain B)
- CNTN1 (contactin 1)
- COPS7B (COP9 signalosome subunit 7B)
- COPS8 (COP9 signalosome subunit 8)
- COPZ1 (coat protein complex I subunit zeta 1)
- CPD (carboxypeptidase D)
- CPED1 (cadherin like and PC-esterase domain containing 1)
- CRLF1 (cytokine receptor like factor 1)
- CSGALNACT2 (chondroitin sulfate N-acetylgalactosaminyltransferase 2)
- CYBB (cytochrome b-245 beta chain)
- CYP39A1 (cytochrome P450 family 39 subfamily A member 1)
- DBH (dopamine beta-hydroxylase)
- DDX31 (DEAD-box helicase 31)
- DNTTIP2 (deoxynucleotidyltransferase terminal interacting protein 2)
- DTNA (dystrobrevin alpha)
- EEF1E1 (eukaryotic translation elongation factor 1 epsilon 1)
- EIF4B (eukaryotic translation initiation factor 4B)
- ENDOU (endonuclease, poly(U) specific)
- ENTREP3 (endosomal transmembrane epsin interactor 3)
- ERBIN (erbb2 interacting protein)
- ERLIN1 (ER lipid raft associated 1)
- FOXC2 (forkhead box C2)
- FSD1 (fibronectin type III and SPRY domain containing 1)
- GRID2 (glutamate ionotropic receptor delta type subunit 2)
- GRIK1 (glutamate ionotropic receptor kainate type subunit 1)
- GRK6 (G protein-coupled receptor kinase 6)
- H2BC8 (H2B clustered histone 8)
- HAVCR1 (hepatitis A virus cellular receptor 1)
- HAX1 (HCLS1 associated protein X-1)
- HBB (hemoglobin subunit beta)
- HFE (homeostatic iron regulator)
- HUS1 (HUS1 checkpoint clamp component)
- HYAL4 (hyaluronidase 4)
- IL22RA1 (interleukin 22 receptor subunit alpha 1)
- INHBE (inhibin subunit beta E)
- KDM5B (lysine demethylase 5B)
- LDLRAP1 (low density lipoprotein receptor adaptor protein 1)
- LILRB3 (leukocyte immunoglobulin like receptor B3)
- MMP11 (matrix metallopeptidase 11)
- MNAT1 (MNAT1 component of CDK activating kinase)
- MTA1 (metastasis associated 1)
- NFKBIB (NFKB inhibitor beta)
- NPAT (nuclear protein, coactivator of histone transcription)
- NR0B1 (nuclear receptor subfamily 0 group B member 1)
- NR0B2 (nuclear receptor subfamily 0 group B member 2)
- NRP2 (neuropilin 2)
- PAX4 (paired box 4)
- PCNX1 (pecanex 1)
- PKP1 (plakophilin 1)
- PLCE1 (phospholipase C epsilon 1)
- PLP1 (proteolipid protein 1)
- PLPBP (pyridoxal phosphate binding protein)
- PLS3 (plastin 3)
- PLSCR2 (phospholipid scramblase 2)
- PLXDC1 (plexin domain containing 1)
- PLXNA1 (plexin A1)
- PODXL (podocalyxin like)
- POLR3F (RNA polymerase III subunit F)
- PPP1R14B (protein phosphatase 1 regulatory inhibitor subunit 14B)
- PRG4 (proteoglycan 4)
- PRNP (prion protein (Kanno blood group))
- PSMA7 (proteasome 20S subunit alpha 7)
- RENBP (renin binding protein)
- RFPL2 (ret finger protein like 2)
- RFX1 (regulatory factor X1)
- RGS10 (regulator of G protein signaling 10)
- RNF19B (ring finger protein 19B)
- RPA2 (replication protein A2)
- RPL31 (ribosomal protein L31)
- RPL7 (ribosomal protein L7)
- SASH3 (SAM and SH3 domain containing 3)
- SH2D3A (SH2 domain containing 3A)
- SLC27A3 (solute carrier family 27 member 3)
- SLC29A1 (solute carrier family 29 member 1 (Augustine blood group))
- SLC30A10 (solute carrier family 30 member 10)
- SLC38A7 (solute carrier family 38 member 7)
- SLC3A2 (solute carrier family 3 member 2)
- SNAPC3 (small nuclear RNA activating complex polypeptide 3)
- SNAPC5 (small nuclear RNA activating complex polypeptide 5)
- SPPL2B (signal peptide peptidase like 2B)
- SQLE (squalene epoxidase)
- SYDE1 (synapse defective Rho GTPase activating protein 1)
- TBC1D1 (TBC1 domain family member 1)
- TPGS2 (tubulin polyglutamylase complex subunit 2)
- TXNRD2 (thioredoxin reductase 2)
- UBQLN2 (ubiquilin 2)
- UBR7 (ubiquitin protein ligase E3 component n-recognin 7)
- WASHC3 (WASH complex subunit 3)
- XK (X-linked Kx blood group antigen, Kell and VPS13A binding protein)
- ZNF783 (zinc finger protein 783)
- ZNF787 (zinc finger protein 787)
- ZNF79 (zinc finger protein 79)
- ZNHIT2 (zinc finger HIT-type containing 2)
- ZNHIT3 (zinc finger HIT-type containing 3)
- ZNHIT6 (zinc finger HIT-type containing 6)

Down-regulated or lower (64):
GPX1 ACOX1 MELK DRAM1 XPO7 BTD PNLIPRP2 AFM PLSCR1 ATXN7L1 ITGB3 TNFRSF25 ATAD2B NTRK2 BCAN FGFR2 CRADD RPL39L PCM1 ZNF862 RSU1 ST3GAL6 DDR1 FKBP1A APC2
CCL5 EPRS1 CBLB PMPCA ZMYND11 ADA KCNN2 DENR KDSR JPT2 HADHA DEPDC5 CAB39 CCNA1 DYNLL1 CEP170 BMP7 CCR3 CALCOCO1 CDKN2D ADD3 GP9 CNTNAP2 CEMP1 PRKAR1A
BCAT1 ALDH6A1 NR2F6 FH NR5A2 ASF1B RRAGA ANKRA2 DLK2 TEX41 CSRP1 CEP85 IQGAP1 MACF1
